Organism: Homo sapiens
Source: Harmonizome dataset Tahoe Therapeutics Tahoe 100M Perturbation Atlas
Set type: drug perturbation
Association: gene-drug perturbation associations by differential expression of gene following drug perturbation
Measurement: gene expression by RNA-seq

Increased expression (100):
NKD1, MYH9, EEF2, KRT8, SLC2A1, NONO, HNRNPA1, KRT18, TEAD1, ENO1, PLEC, MGAT5, RPL3, HDAC4, PGK1, SLC1A5, NUMA1, ARGLU1, KIZ, HIVEP2, LOC112694756, HNRNPA2B1, MSN, GBE1, LDHA,
EEF1G, MAN1A1, SMAD3, PTPN14, NFAT5, NSMF, RPL37A, ACTN1, YAP1, TMSB10, RPL35A, HSPA8, TNS3, RPL31, SRRM2, DSPP, ATXN1, NTSR1, RPS19, HUWE1, EEF1A1, PROX1, SEPTIN9, ASPH, PTTG1IP,
YBX1, ITPR2, NAV2, MT2A, MINK1, TUBA1B, RPS17, CHST11, CPNE1, FAT1, RERE, PCBP2, FTL, AOPEP, CD46, KMT2D, CEMIP, RNF43, RAD51B, RPS3, TNIP1, RPL15, PKM, PRELID2, RPL37,
MACF1, BCL2L1, PRKAR1A, MCC, MAP4K4, RPS12, RLIM, TCF7L2, CALR, TNS4, OGT, FLNA, B2M, MPRIP, AXIN2, ABHD2, CD9, RPS13, YWHAG, DHX38, TRAF5, SMC1A, HIVEP3, CEP250, PRELID3B

Decreased expression (100):
CCND1, CDH13, AKAP12, HSP90AA1, SLC38A2, ANXA2, CDK6, VCL, LOC102724023, TAF1D, IARS1, HMGA1, TMEM123, HSPD1, GAPDH, EZR, THOC2, TAS2R14, JMJD1C, SCD, SLC5A3, RBM39, GARS1, NF1, RBM25,
PDE4D, SLC38A1, ITGA6, DDX5, ATRX, POLR2A, HMGB1, NAP1L1, LRPPRC, GCLC, ANKHD1, PERP, MTHFD1L, NIPBL, IPO7, GNAS, IER3, BIRC6, H1-0, EIF3A, ANKRD28, MAP4, TARS1, ARID4B, PHF14,
HSPA5, UGGT2, GCC2, USP34, SKAP1, FRMD5, RPS6, CDK13, TAX1BP1, RTN3, MYCBP2, DLG1, CALM2, CBX3, TM4SF1, MON2, SEC31A, DDX56, MORF4L2, GOLGA4, AP3B1, ZBTB20, FNDC3A, PPFIBP1, PIBF1,
ZFR, NOP58, PABPC1, SYT1, ZFP36L1, AHNAK, ACAP2, PIK3C2A, ADGRL2, EIF2S3, CCT6A, RSL1D1, ITFG1, ECT2, BCLAF1, CDKAL1, U2SURP, KLF6, SRSF10, TRA2A, LMO7, SMCHD1, SPATA13, AK1, PELI1

Gene list: Riluzole hydrochloride_SW480
Riluzole hydrochloride perturbation in SW480 cell line (Tahoe Therapeutics)
